Set: CPC006 THP1 6H-chemistry 2804-10.0
Species: Homo sapiens
Database: Enrichr library LINCS L1000 Chem Pert
Set type: genes differentially expressed after treatment with a drug or compound
Resource: https://clue.io/

Up-regulated or higher (179):
NBR1, DDX28, PRKCI, KNL1, NCR3, IGHM, PLEKHH3, FASTKD5, CTNNAL1, RNF34, ARFGAP1, AURKA, COPS8, IFI44L, PMP22, ATP6V0A1, EI24, OR10J1, RAMP2, INF2, GMFB, TXNRD1, PTK2B, CLEC16A, NRG1,
GYS1, ZNF586, LGMN, ODR4, DTL, COL4A3, ECD, H2BC8, SYTL2, LSM14A, CDH3, AKAP13, ANXA2P2, CDC14B, BCL7C, CEP68, ERG, MTMR7, CPD, HSPH1, REEP4, HFE, CLIP1, C11ORF48, ARIH1,
ING1, TIMP3, RFC2, SH3BP5, CLU, CAPN10, PHGDH, TMEM258, DYRK2, NOS3, CDHR1, ARHGAP12, HSP90B1, NR0B1, UBQLN2, ZNF83, CBLL1, NPEPL1, OAS2, FBXL12, ENPP1, DTX2, PLA2G2E, GOLGA2, P4HA2,
APOE, PDGFRA, STIMATE, CEP76, INVS, SPACA9, KXD1, PPP2R5D, BRD3OS, CCDC106, HNRNPA3, NPHP4, TBC1D1, MIA2, DNMT1, AKAP9, MEAK7, AGO2, BAP1, TSKU, MAP7D1, EMC7, MARS1, PRPF18, BTD,
TCP10L3, IPO9, NTRK2, CFH, NUDT9, FAM149B1, IFT122, HNF4G, KNG1, DPM2, DICER1, TNK2, NR0B2, TAF4, TBC1D9B, PHKB, JPT2, IL13RA1, THY1, CCL25, NPBWR2, MELK, ZNF821, CAPRIN1, CALM3,
C5, RELB, CYP1A2, SIGLEC8, CCND2, ERLIN1, JUN, ADCYAP1, RAD50, CEP170, VHL, CCNB1, LLPH, FAM131B, TJAP1, MT1G, PATJ, TAPBPL, EMILIN1, POU3F2, SFRP1, APBA1, SLC19A4P, PRR14L, MPP3,
AKAP8L, ITGA4, MEIS3P1, ISOC1, PTN, LOXL1, TAF1A, ASRGL1, AAK1, ENSA, MPZL1, TAFAZZIN, HUNK, IPPK, ABR, IL27RA, EPS8, AASS, FAM234B, SLC25A13, DDX31, TRIM13, HOMER2, GLUL, ABCA1,
ESR1, MAP2K2, PKP3, LRTM1

Down-regulated or lower (72):
- ABHD5 (abhydrolase domain containing 5, lysophosphatidic acid acyltransferase)
- ACKR4 (atypical chemokine receptor 4)
- ACRV1 (acrosomal vesicle protein 1)
- ANO10 (anoctamin 10)
- AOAH (acyloxyacyl hydrolase)
- ARF1 (ARF GTPase 1)
- ARID5B (AT-rich interaction domain 5B)
- ARTN (artemin)
- BAHD1 (bromo adjacent homology domain containing 1)
- BAZ1B (bromodomain adjacent to zinc finger domain 1B)
- BBS4 (Bardet-Biedl syndrome 4)
- BHMT2 (betaine--homocysteine S-methyltransferase 2)
- BNIP3L (BCL2 interacting protein 3 like)
- CACFD1 (calcium channel flower domain containing 1)
- CACNA1I (calcium voltage-gated channel subunit alpha1 I)
- CALML5 (calmodulin like 5)
- CCN2 (cellular communication network factor 2)
- CD68 (CD68 molecule)
- CD7 (CD7 molecule)
- CHMP6 (charged multivesicular body protein 6)
- COPB2 (coat protein complex I subunit beta 2)
- CPNE6 (copine 6)
- CRYAB (crystallin alpha B)
- CSTF1 (cleavage stimulation factor subunit 1)
- CTTN (cortactin)
- CYP1A1 (cytochrome P450 family 1 subfamily A member 1)
- CYP3A43 (cytochrome P450 family 3 subfamily A member 43)
- DHX29 (DExH-box helicase 29)
- DNAAF2 (dynein axonemal assembly factor 2)
- DNAJC16 (DnaJ heat shock protein family (Hsp40) member C16)
- DNAJC4 (DnaJ heat shock protein family (Hsp40) member C4)
- DOT1L (DOT1 like histone lysine methyltransferase)
- EFCAB14 (EF-hand calcium binding domain 14)
- EGFR (epidermal growth factor receptor)
- EIF3H (eukaryotic translation initiation factor 3 subunit H)
- ELP5 (elongator acetyltransferase complex subunit 5)
- EPB41L1 (erythrocyte membrane protein band 4.1 like 1)
- EXOSC2 (exosome component 2)
- EYA2 (EYA transcriptional coactivator and phosphatase 2)
- FBN1 (fibrillin 1)
- FERMT2 (FERM domain containing kindlin 2)
- FGFR1 (fibroblast growth factor receptor 1)
- GATA3 (GATA binding protein 3)
- GH1 (growth hormone 1)
- GM2A (ganglioside GM2 activator)
- GNRHR (gonadotropin releasing hormone receptor)
- GOLPH3L (golgi phosphoprotein 3 like)
- HEY1 (hes related family bHLH transcription factor with YRPW motif 1)
- HPCAL4 (hippocalcin like 4)
- HTR3A (5-hydroxytryptamine receptor 3A)
- ICAM3 (intercellular adhesion molecule 3)
- IFRD2 (interferon related developmental regulator 2)
- IKBKE (inhibitor of nuclear factor kappa B kinase subunit epsilon)
- LPGAT1 (lysophosphatidylglycerol acyltransferase 1)
- LYN (LYN proto-oncogene, Src family tyrosine kinase)
- MRPL19 (mitochondrial ribosomal protein L19)
- NCK2 (NCK adaptor protein 2)
- NR1H2 (nuclear receptor subfamily 1 group H member 2)
- NRAS (NRAS proto-oncogene, GTPase)
- PAK6 (p21 (RAC1) activated kinase 6)
- PIK3R4 (phosphoinositide-3-kinase regulatory subunit 4)
- POLR2K (RNA polymerase II, I and III subunit K)
- PSMB10 (proteasome 20S subunit beta 10)
- PTK2 (protein tyrosine kinase 2)
- QTGAL (queuosine-tRNA galactosyltransferase)
- RNMT (RNA guanine-7 methyltransferase)
- SMNDC1 (survival motor neuron domain containing 1)
- STX1A (syntaxin 1A)
- TESK1 (testis associated actin remodelling kinase 1)
- TSR3 (TSR3 ribosome maturation factor)
- WASHC3 (WASH complex subunit 3)
- ZNF451 (zinc finger protein 451)
